Gene list: MGS48 Human skel muscle DMD v ctl PMID 11121445
Species: Homo sapiens
Database: Enrichr library SysMyo Muscle Gene Sets
Study: PMID:11121445
Set type: genes differentially expressed in disease samples or models against controls
Resource: http://sys-myo.rhcloud.com/

Up-regulated or higher (39):
- ANKRD1 (ankyrin repeat domain 1)
- C1S (complement C1s)
- C3 (complement C3)
- CDKN1A (cyclin dependent kinase inhibitor 1A)
- CFHR1 (complement factor H related 1)
- CHRNA1 (cholinergic receptor nicotinic alpha 1 subunit)
- CLEC2B (C-type lectin domain family 2 member B)
- COL1A1 (collagen type I alpha 1 chain)
- COL1A2 (collagen type I alpha 2 chain)
- COL6A1 (collagen type VI alpha 1 chain)
- COL6A3 (collagen type VI alpha 3 chain)
- F13A1 (coagulation factor XIII A chain)
- FN1 (fibronectin 1)
- FRZB (frizzled related protein)
- GJA1 (gap junction protein alpha 1)
- GPC3 (glypican 3)
- GPNMB (glycoprotein nmb)
- IFITM2 (interferon induced transmembrane protein 2)
- IGFBP4 (insulin like growth factor binding protein 4)
- LRRC17 (leucine rich repeat containing 17)
- LUM (lumican)
- LYZ (lysozyme)
- MGP (matrix Gla protein)
- MYBPH (myosin binding protein H)
- MYH3 (myosin heavy chain 3)
- MYH8 (myosin heavy chain 8)
- MYL5 (myosin light chain 5)
- NNMT (nicotinamide N-methyltransferase)
- NPC2 (NPC intracellular cholesterol transporter 2)
- PCOLCE (procollagen C-endopeptidase enhancer)
- PLA2G2A (phospholipase A2 group IIA)
- POSTN (periostin)
- S100A10 (S100 calcium binding protein A10)
- S100A4 (S100 calcium binding protein A4)
- SPARC (secreted protein acidic and cysteine rich)
- SRPX (sushi repeat containing protein X-linked)
- THBS4 (thrombospondin 4)
- TNXB (tenascin XB)
- VCAN (versican)
